Gene set: rosiglitazone-4457
Species: Homo sapiens
Database: Harmonizome dataset CMAP Signatures of Differentially Expressed Genes for Small Molecules
Set type: small molecule perturbation
Association: gene-small molecule associations by differential expression of gene following small molecule perturbation
Measurement: gene expression by microarray

Increased expression (99):
ACE2, ACSS3, ADM, AEN, ANGPTL2, ANGPTL4, AQP3, ARHGAP26, ATP10A, ATP6V0A2, BAMBI, BET1L, BRINP2, C2CD2L, CAT, CBLC, CD1A, CD209, CDH7, CDK5R2, CEACAM1, CEP41, CHST11, CPT1A, CSF2,
CYP1A1, DHRS9, DHX34, DNAJC4, DTX4, ELOVL4, ELOVL6, EYA3, FA2H, FABP3, FABP4, FYB1, GPR85, GRK4, HS3ST3A1, IL1B, IRS2, ITGA2, JUN, KAZN, KCNH2, KIRREL1, KXD1, LAMA4, LIPE,
LLGL1, LPIN1, LTB4R, LY6G6C, LYPD3, MC2R, MLN, MYC, NFE2L3, NPY2R, OAS1, PDGFRA, PDLIM4, PGAP3, PHLDA3, PLIN2, PMS2P3, PPP2R3A, PRELP, PRKCD, PRODH2, PTGER4, PTGES, RALGPS2, RGS4,
RHAG, RHOB, RHOF, RIN3, SAP30, SAYSD1, SCN9A, SELPLG, SIM2, SIT1, SLC16A5, SLC17A7, SLC30A1, SNTB1, SORBS1, TCP11L1, TFCP2L1, TGFB1, TIMM8A, TM4SF4, TRA, UBA6, VLDLR, ZFP36L2

Decreased expression (100):
PLAT NECTIN2 NKX3-2 ID2 PAK3 VEGFC HOXA1 SERPINB7 NR3C2 CD70 ERN2 CXCL8 ARID5B CSRNP3 GRPR ASPSCR1 PLK2 SPRY1 CYP2R1 PRR15L IFIT1 SLC9A8 SCEL BCL11B CSGALNACT1
KIF20A MT1M ACTG2 SGK1 BMP4 GPATCH2L BHLHE40 TMSB15A HSPA1L TNFSF12 NAP1L3 ZBTB22 DENND3 DNAJC12 CCN2 COL5A2 IL7 NTSR1 HERC6 TRIB2 MTA2 FBXO31 ABI3BP PAIP2B GRB7
CYP27A1 PCDHGB5 INCENP SCARA3 ADAMTS1 ZNF528 FZD8 COL9A3 BDNF MXD3 BIRC3 TAGLN3 DTX2 SYT1 AFF4 CES3 SEMA4D IFI6 SAMD9 H2AC17 MED24 YY2 PLPP3 CXCL1 MCTP1
RIT1 PRKG2 KRT15 DRC4 PPARG SERPINB8 BICRA YPEL1 PALMD RUNX1-IT1 PPP1R13L TUBB2B PLAU RGS2 LIME1 TFAP4 DDN LRRC61 CCN1 SLC3A1 CLEC2B ADGRB2 RTL10 IL33 SHROOM2
